# CPC003 HA1E 6H-rg-14620-10.0

Organism: Homo sapiens
Source: Enrichr library LINCS L1000 Chem Pert
Set type: genes differentially expressed after treatment with a drug or compound
Resource: https://clue.io/

Up-regulated or higher (123):
- ARHGAP19 (Rho GTPase activating protein 19)
- INTS9 (integrator complex subunit 9)
- LMX1B (LIM homeobox transcription factor 1 beta)
- KIAA0509
- ZNF362 (zinc finger protein 362)
- AKAP13 (A-kinase anchoring protein 13)
- SULT1E1 (sulfotransferase family 1E member 1)
- AFF1 (ALF transcription elongation factor 1)
- NPAT (nuclear protein, coactivator of histone transcription)
- ITCH (itchy E3 ubiquitin protein ligase)
- IFNW1 (interferon omega 1)
- MARS1 (methionyl-tRNA synthetase 1)
- PPP1R14B (protein phosphatase 1 regulatory inhibitor subunit 14B)
- TMPRSS3 (transmembrane serine protease 3)
- CLCNKB (chloride voltage-gated channel Kb)
- PRNP (prion protein (Kanno blood group))
- KERA (keratocan)
- KRT4 (keratin 4)
- PNP (purine nucleoside phosphorylase)
- MAP3K7 (mitogen-activated protein kinase kinase kinase 7)
- KLHL26 (kelch like family member 26)
- NPEPL1 (aminopeptidase like 1)
- CACNA1I (calcium voltage-gated channel subunit alpha1 I)
- CDKL3 (cyclin dependent kinase like 3)
- TGM2 (transglutaminase 2)
- UBR7 (ubiquitin protein ligase E3 component n-recognin 7)
- TJAP1 (tight junction associated protein 1)
- IGHM (immunoglobulin heavy constant mu)
- PKLR (pyruvate kinase L/R)
- ITGA7 (integrin subunit alpha 7)
- FPGS (folylpolyglutamate synthase)
- CEP104 (centrosomal protein 104)
- TDRD3 (tudor domain containing 3)
- HUS1 (HUS1 checkpoint clamp component)
- RAD50 (RAD50 double strand break repair protein)
- TADA3 (transcriptional adaptor 3)
- ATP8B2 (ATPase phospholipid transporting 8B2)
- GPHN (gephyrin)
- IDUA (alpha-L-iduronidase)
- KAT8 (lysine acetyltransferase 8)
- REEP4 (receptor accessory protein 4)
- RPA1 (replication protein A1)
- SIGLEC8 (sialic acid binding Ig like lectin 8)
- KHDRBS1 (KH RNA binding domain containing, signal transduction associated 1)
- ARHGAP6 (Rho GTPase activating protein 6)
- NPAS1 (neuronal PAS domain protein 1)
- KCND3 (potassium voltage-gated channel subfamily D member 3)
- ZNF83 (zinc finger protein 83)
- ENDOU (endonuclease, poly(U) specific)
- ZNF821 (zinc finger protein 821)
- WDR7 (WD repeat domain 7)
- NOX4 (NADPH oxidase 4)
- ISYNA1 (inositol-3-phosphate synthase 1)
- ITPR1 (inositol 1,4,5-trisphosphate receptor type 1)
- CPD (carboxypeptidase D)
- KHDRBS2 (KH RNA binding domain containing, signal transduction associated 2)
- TXNRD1 (thioredoxin reductase 1)
- BRD3OS (BRD3 opposite strand)
- RFX1 (regulatory factor X1)
- MEAK7 (MTOR associated protein MEAK7)
- DUSP11 (dual specificity phosphatase 11)
- TCF3 (transcription factor 3)
- HTR5A (5-hydroxytryptamine receptor 5A)
- MPZL1 (myelin protein zero like 1)
- TRPM3 (transient receptor potential cation channel subfamily M member 3)
- PATJ (PATJ crumbs cell polarity complex component)
- CYP1A2 (cytochrome P450 family 1 subfamily A member 2)
- ALG8 (ALG8 alpha-1,3-glucosyltransferase)
- MT1G (metallothionein 1G)
- IGF2R (insulin like growth factor 2 receptor)
- ANAPC5 (anaphase promoting complex subunit 5)
- ADGRG1 (adhesion G protein-coupled receptor G1)
- RFPL2 (ret finger protein like 2)
- NCR3 (natural cytotoxicity triggering receptor 3)
- PSG3 (pregnancy specific beta-1-glycoprotein 3)
- IGFALS (insulin like growth factor binding protein acid labile subunit)
- BAG3 (BAG cochaperone 3)
- MEIS3P1 (Meis homeobox 3 pseudogene 1)
- CEP76 (centrosomal protein 76)
- GPRASP3 (G protein-coupled receptor associated sorting protein family member 3)
- FERMT2 (FERM domain containing kindlin 2)
- LMO4 (LIM domain only 4)
- WFDC8 (WAP four-disulfide core domain 8)
- KCNK5 (potassium two pore domain channel subfamily K member 5)
- NRP1 (neuropilin 1)
- MRPL15 (mitochondrial ribosomal protein L15)
- KDR (kinase insert domain receptor)
- IFT122 (intraflagellar transport 122)
- IL17RC (interleukin 17 receptor C)
- ITGA2B (integrin subunit alpha 2b)
- MAP2K2 (mitogen-activated protein kinase kinase 2)
- PRPF18 (pre-mRNA processing factor 18)
- OGT (O-linked N-acetylglucosamine (GlcNAc) transferase)
- WSB2 (WD repeat and SOCS box containing 2)
- NPDC1 (neural proliferation, differentiation and control 1)
- POLR2I (RNA polymerase II subunit I)
- GNA15 (G protein subunit alpha 15)
- ARID4B (AT-rich interaction domain 4B)
- IGF1R (insulin like growth factor 1 receptor)
- CALU (calumenin)
- DTNA (dystrobrevin alpha)
- LOC100508797
- TM4SF1 (transmembrane 4 L six family member 1)
- RREB1 (ras responsive element binding protein 1)
- POU3F2 (POU class 3 homeobox 2)
- ANGPT2 (angiopoietin 2)
- L1CAM (L1 cell adhesion molecule)
- WSB1 (WD repeat and SOCS box containing 1)
- WNT7A (Wnt family member 7A)
- IMPG1 (interphotoreceptor matrix proteoglycan 1)
- SPICE1 (spindle and centriole associated protein 1)
- DPF2 (double PHD fingers 2)
- HTR3A (5-hydroxytryptamine receptor 3A)
- NBR1 (NBR1 autophagy cargo receptor)
- HHLA1 (HHLA1 neighbor of OC90)
- HAVCR1 (hepatitis A virus cellular receptor 1)
- TRAPPC3 (trafficking protein particle complex subunit 3)
- TAF1A (TATA-box binding protein associated factor, RNA polymerase I subunit A)
- TMEM97 (transmembrane protein 97)
- CAPG (capping actin protein, gelsolin like)
- NCR1 (natural cytotoxicity triggering receptor 1)
- CCND2 (cyclin D2)
- LHCGR (luteinizing hormone/choriogonadotropin receptor)

Down-regulated or lower (68):
ABCD1 ABCF3 ACACA ACSBG1 ACTL8 ADAMTS2 ADCY2 ADM ADRB3 AFM AMDHD2 ANPEP ARHGAP15 ARL4D ARMH3 ASGR2 BEND5 BHMT BMP2K BRD4 BTBD3 BTC BUB1 C6orf47 CA5BP1
CACNB1 CARHSP1 CCDC81 CCL5 CD8A CDKN2A CELF2 CENPM CFLAR CHD7 CHEK1 CNPPD1 COL1A1 COPS7A CPS1 CSH1 CSNK1G1 DDR1 DLGAP4 DOK4 EHMT1 ELOC EPB41L2 ESS2 ETS2
GATA3 GNAS GOLPH3L GORASP2 GPATCH8 HCG4 INTS3 KDELR2 KRT84 PLEKHJ1 PPP2R3C PRL REX1BD SDHB SKIC2 TERT TNK2 UBE2J1
